CPC006 RMUGS 6H-dorsomorphin dihydrochloride-10.0
Homo sapiens, Enrichr library LINCS L1000 Chem Pert

Set type: genes differentially expressed after treatment with a drug or compound
Resource: https://clue.io/

Up-regulated or higher (125):
ABCE1, ABCG4, ABI3BP, ACSBG1, ACTC1, ADAMTSL3, ADH5, ADRA1A, AHCYL2, AMDHD2, ANKRA2, ANP32A, AP2S1, APOO, AQP1, ARHGAP33, ARHGAP35, ARID5B, ASB4, ASPH, ASRGL1, ATN1, ATP2B3, ATP6V0C, BBS7,
BCL6, BCLAF1, BMP3, BTC, C11orf71, C2orf68, C2orf72, C6orf62, CA5BP1, CACNA1C, CACTIN, CAPN9, CASP10, CASP8, CCND3, CD164, CD209, CD84, CDKN2A, CHD7, CHD8, CLCN4, CLDN7, COLGALT2, COMT,
CORIN, CPNE6, CREBZF, CRIPT, DCUN1D4, DOK4, DPY19L2P2, EDEM3, EFR3B, EIF1AX, EIF6, EN1, EPB41L2, ESR1, ESS2, ETF1, ETS2, F8, FAM131B, FBLN1, FBXO24, FMO2, FOXO1, GABRP, GOLPH3,
GREM2, GULP1, GYPA, GYS1, H2BC4, HBS1L, HNRNPL, IFNA2, IGFBP6, IL15, IL16, ITGB4, ITPK1, JPT2, KCND3, KCNJ5, KCNQ1, KDR, KNOP1, KPLCE, LAMA2, LAMB4, LHCGR, LPGAT1, LYPLA1,
MPIG6B, MTCL1, MVB12B, NOTCH1, NR0B1, NR0B2, NRF1, NRSN2, NRTN, OGFRL1, OPLAH, PAN2, PGRMC1, PHKB, PRPF18, SPX, TMEM267, TP53BP1, TRIM13, UBE2C, UBQLN2, VWA7, ZNF821, ZNF83, ZNF862

Down-regulated or lower (93):
TAF6, SRPK3, AGFG1, DPYD, SERPINB13, GAS2, REEP4, CGA, CLEC16A, RFX1, ARAP2, AFF1, STAT5B, IMPDH1, DBP, SLC38A7, PTGES, ZNF10, KIF3B, RFPL2, APMAP, PLXNA1, DDX19A, ERC2, RGS5,
GAP43, GET1, RNASEH2A, ERC2-IT1, RREB1, APEH, RNF19A, PPM1H, RPAP1, MAMLD1, NPEPL1, SIKE1, RPL18, AGK, CYP2C9, PLP1, CD63, AMOT, SRC, WNT7A, RUVBL1, RIMS2, TMEM230, PRDX3, BRD3OS,
DSP, DENND1C, CD28, GNAT1, TJAP1, CALCRL, SSTR3, YME1L1, KLHL20, PPP1R14B, BCL6, SPINK2, ITGB3BP, CTSE, PLSCR2, LINC03124, WSB2, DOK4, CHD3, ARL2BP, SLC38A6, DNAJC4, INPP1, SLC29A1, SOX11,
SLC22A1, RERGL, SLC30A10, SOD2, ELK4, PKLR, PRX, SLC3A2, FAM135A, EDA2R, MYDGF, CCDC86, PODXL, DDAH2, PLXDC1, NPAS2, RPA1, USP15
